CPC006 HEPG2 6H-niclosamide-10.0
Homo sapiens, Enrichr library LINCS L1000 Chem Pert

Set type: genes differentially expressed after treatment with a drug or compound
Resource: https://clue.io/

Up-regulated or higher (101):
HCFC2, EIF4E2, LAP3, GOLGA1, EN1, GOLGA3, AVIL, KANSL2, CD7, ADAMTS7, CCR9, ATP2B1, GABRB3, CD163, ASB6, EPOR, ALDH3A2, CNPY2, FBXL12, ARIH1, ZNF783, C1orf35, RAB3GAP2, CLDN7, CYP51A1,
APBA1, PKP3, BMP10, CDK13, CACNG5, CELF3, GLP2R, GRID2, SMNDC1, ZNHIT3, UTP14A, ARID4B, ZNHIT6, NPRL3, CUL4B, JPT2, FAIM, TNFRSF11B, REEP5, AK2, CHD8, HNRNPH2, LMCD1, MVB12B, CLN8,
CHMP1B, EIF1AX, ZNF79, BCLAF1, RAB11FIP2, CPN2, CHKB, NQO2, ESR1, AQP1, ARHGEF3, CLN5, FAM149B1, HIGD2A, CALU, CLDN15, SLC5A6, CDC40, NABP1, ZNF787, TAX1BP1, C1QA, ARHGAP35, SLC14A2, ADH5,
HTR5A, ATP11A, MYO1F, SIRT3, ISYNA1, ZNHIT2, RAC2, AKR1B1, PAN2, C1orf115, ARHGAP33, NUSAP1, DHRS12, HAS1, GAS2, DGAT1, CARMIL1, CAPN10, SH3BP5, DMWD, ACTG1, HIC2, HNRNPAB, PTPN21, SH2D3A,
CRB1

Down-regulated or lower (27):
RARB, EID1, NPBWR2, PMPCA, ICAM3, PNLIPRP2, EPS8, ITGB3, IL16, AGGF1, BRAP, IFNA2, BIRC3, CCL22, TNFRSF21, CNIH1, COMMD4, UBE2A, JADE2, GABBR1, NR2F6, PMP22, CHST3, ST3GAL6, PHC1,
LDAH, TLE1
